AA-91-XV98_0.01uM
Homo sapiens, Harmonizome dataset NIBR DRUG-seq U2OS MoA Box Gene Expression Profiles

Dose=0.01uM, Tolfenamic acid (Novartis, 610479)

Link: https://pubchem.ncbi.nlm.nih.gov/compound/610479
Set type: drug perturbation
Association: gene-drug perturbation associations by differential expression of gene following drug perturbation
Measurement: gene expression by RNA-seq

Increased expression (1):
PYGM

Decreased expression (6):
PITX1, NME2, RGL2, POLDIP3, WBP1, SCO2
